LJP007 A549 24H-CGP-60474-0.12
Homo sapiens, Enrichr library LINCS L1000 Chem Pert

Set type: genes differentially expressed after treatment with a drug or compound
Resource: https://clue.io/

Up-regulated or higher (37):
ACKR3 ADH1B AHSG ALDH5A1 APOA2 CD93 CES1 CLU CSF2RB CTSZ ECM1 EGR1 ELL2 EMP1 ENPP2 EPAS1 GPNMB GUCY1A1 GUCY1B1 H1-2 HLA-DPA1 HLA-DPB1 HLA-DQA1 HLA-DQB1 HP
ITM2A MN1 PCK1 RBP4 RGS5 SCG2 SDC2 SELENOP SERPINF1 SMYD3 TFPI TTC3

Down-regulated or lower (32):
ATP1B1, SMAD3, IRS2, NFKBIA, UBE2S, KRT14, TBC1D4, RARRES1, TIMM9, NKX3-1, LIMCH1, RAB4A, PLIN2, GABRP, BTG1, HSPA8, AKAP12, MARCKSL1, SERPINB5, CXCL1, POLE2, KLF4, CDC42EP4, GPX2, ALDH1A1,
PCNA, NFIB, TSPYL5, LXN, IGFBP4, CRK, MSMB
